Gene list: dirithromycin
Species: Homo sapiens
Database: Harmonizome dataset LINCS L1000 CMAP Chemical Perturbation Consensus Signatures
Set type: small molecule perturbation
Association: gene-small molecule associations by differential expression of gene following small molecule perturbation
Measurement: gene expression by L1000 assay

Increased expression (3):
HS2ST1, ADO, PAK1
